Organism: Homo sapiens
Source: Enrichr library Proteomics Drug Atlas 2023
Set type: proteins whose abundance changes after treatment with a compound
Resource: https://www.nature.com/articles/s41587-022-01539-0

Up-regulated or higher (145):
- ADCK1 (aarF domain containing kinase 1)
- AMPD1 (adenosine monophosphate deaminase 1)
- AREL1 (apoptosis resistant E3 ubiquitin protein ligase 1)
- ARHGAP22 (Rho GTPase activating protein 22)
- ARHGEF28 (Rho guanine nucleotide exchange factor 28)
- AXL (AXL receptor tyrosine kinase)
- BAHCC1 (BAH domain and coiled-coil containing 1)
- BAIAP2 (BAR/IMD domain containing adaptor protein 2)
- BBS1 (Bardet-Biedl syndrome 1)
- BET1L (Bet1 golgi vesicular membrane trafficking protein like)
- BORCS7 (BLOC-1 related complex subunit 7)
- BPTF (bromodomain PHD finger transcription factor)
- CCDC73 (coiled-coil domain containing 73)
- CCNE2 (cyclin E2)
- CCSER2 (coiled-coil serine rich protein 2)
- CD151 (CD151 molecule (Raph blood group))
- CDKN1C (cyclin dependent kinase inhibitor 1C)
- CELSR2 (cadherin EGF LAG seven-pass G-type receptor 2)
- CEP128 (centrosomal protein 128)
- CEP63 (centrosomal protein 63)
- CEP70 (centrosomal protein 70)
- CEP85L (centrosomal protein 85L)
- CERCAM (cerebral endothelial cell adhesion molecule)
- CFAP410 (cilia and flagella associated protein 410)
- CLASP1 (cytoplasmic linker associated protein 1)
- COBL (cordon-bleu WH2 repeat protein)
- CPN1 (carboxypeptidase N subunit 1)
- CYBA (cytochrome b-245 alpha chain)
- DALRD3 (DALR anticodon binding domain containing 3)
- DDN (dendrin)
- DDX46 (DEAD-box helicase 46)
- DGKD (diacylglycerol kinase delta)
- DNAL4 (dynein axonemal light chain 4)
- DPY30 (dpy-30 histone methyltransferase complex regulatory subunit)
- EPG5 (ectopic P-granules 5 autophagy tethering factor)
- EPHB3 (EPH receptor B3)
- ERAP1 (endoplasmic reticulum aminopeptidase 1)
- ERCC6 (ERCC excision repair 6, chromatin remodeling factor)
- F3 (coagulation factor III, tissue factor)
- FGB (fibrinogen beta chain)
- FGF2 (fibroblast growth factor 2)
- FGFBP1 (fibroblast growth factor binding protein 1)
- GALT (galactose-1-phosphate uridylyltransferase)
- GAS2L1 (growth arrest specific 2 like 1)
- GPANK1 (G-patch domain and ankyrin repeats 1)
- HEXIM2 (HEXIM P-TEFb complex subunit 2)
- HHEX (hematopoietically expressed homeobox)
- HMCN1 (hemicentin 1)
- HYAL2 (hyaluronidase 2)
- IER3IP1 (immediate early response 3 interacting protein 1)
- IGFN1 (immunoglobulin like and fibronectin type III domain containing 1)
- ITPRIPL1 (ITPRIP like 1)
- KDM5B (lysine demethylase 5B)
- KLHL18 (kelch like family member 18)
- KMT2B (lysine methyltransferase 2B)
- LRP10 (LDL receptor related protein 10)
- LYST (lysosomal trafficking regulator)
- MAN2A2 (mannosidase alpha class 2A member 2)
- MARK4 (microtubule affinity regulating kinase 4)
- MBNL2 (muscleblind like splicing regulator 2)
- MCOLN3 (mucolipin TRP cation channel 3)
- MDK (midkine)
- MIGA2 (mitoguardin 2)
- MIS12 (MIS12 kinetochore complex component)
- MKS1 (MKS transition zone complex subunit 1)
- MOSPD3 (motile sperm domain containing 3)
- MTSS2 (MTSS I-BAR domain containing 2)
- MYRF (myelin regulatory factor)
- NFIB (nuclear factor I B)
- NFKBIE (NFKB inhibitor epsilon)
- NR1D2 (nuclear receptor subfamily 1 group D member 2)
- NRIP1 (nuclear receptor interacting protein 1)
- NUDT7 (nudix hydrolase 7)
- NUDT8 (nudix hydrolase 8)
- PDGFC (platelet derived growth factor C)
- PDZD11 (PDZ domain containing 11)
- PET117 (PET117 cytochrome c oxidase chaperone)
- PIH1D1 (PIH1 domain containing 1)
- PLCL2 (phospholipase C like 2)
- PPARG (peroxisome proliferator activated receptor gamma)
- PPP1R26 (protein phosphatase 1 regulatory subunit 26)
- PRKCH (protein kinase C eta)
- PROSER3 (proline and serine rich 3)
- PTPN18 (protein tyrosine phosphatase non-receptor type 18)
- PWWP3A (PWWP domain containing 3A, DNA repair factor)
- R3HDM4 (R3H domain containing 4)
- RARA (retinoic acid receptor alpha)
- RASSF8 (Ras association domain family member 8)
- RBM42 (RNA binding motif protein 42)
- REEP3 (receptor accessory protein 3)
- RNF130 (ring finger protein 130)
- RNF170 (ring finger protein 170)
- RNF181 (ring finger protein 181)
- RUNDC1 (RUN domain containing 1)
- SAMTOR (S-adenosylmethionine sensor upstream of mTORC1)
- SCARA3 (scavenger receptor class A member 3)
- SCMH1 (Scm polycomb group protein homolog 1)
- SDCCAG8 (SHH signaling and ciliogenesis regulator SDCCAG8)
- SEMA3C (semaphorin 3C)
- SF1 (splicing factor 1)
- SHANK2 (SH3 and multiple ankyrin repeat domains 2)
- SLC2A3 (solute carrier family 2 member 3)
- SLC35A5 (solute carrier family 35 member A5)
- SLC35F3 (solute carrier family 35 member F3)
- SLC41A3 (solute carrier family 41 member 3)
- SLC66A2 (solute carrier family 66 member 2)
- SMO (smoothened, frizzled class receptor)
- SPTA1 (spectrin alpha, erythrocytic 1)
- SUFU (SUFU negative regulator of hedgehog signaling)
- SUGCT (succinyl-CoA:glutarate-CoA transferase)
- SULF2 (sulfatase 2)
- SUV39H2 (SUV39H2 histone lysine methyltransferase)
- SYDE2 (synapse defective Rho GTPase homolog 2)
- TAF10 (TATA-box binding protein associated factor 10)
- TAF4B (TATA-box binding protein associated factor 4b)
- TBC1D13 (TBC1 domain family member 13)
- THAP9 (THAP domain containing 9)
- TIGD5 (tigger transposable element derived 5)
- TLE1 (TLE family member 1, transcriptional corepressor)
- TMCC3 (transmembrane and coiled-coil domain family 3)
- TMEM161B (transmembrane protein 161B)
- TNFRSF12A (TNF receptor superfamily member 12A)
- TNS2 (tensin 2)
- TOB2 (transducer of ERBB2, 2)
- TRIM29 (tripartite motif containing 29)
- TSLIG3C (tRNA splicing ligase complex subunit 3C)
- TSNARE1 (t-SNARE domain containing 1)
- TTN (titin)
- UBL7 (ubiquitin like 7)
- VGLL4 (vestigial like family member 4)
- WDR41 (WD repeat domain 41)
- WNK2 (WNK lysine deficient protein kinase 2)
- WTIP (WT1 interacting protein)
- XRCC5 (X-ray repair cross complementing 5)
- ZBTB4 (zinc finger and BTB domain containing 4)
- ZCCHC10 (zinc finger CCHC-type containing 10)
- ZHX3 (zinc fingers and homeoboxes 3)
- ZNF107 (zinc finger protein 107)
- ZNF268 (zinc finger protein 268)
- ZNF341 (zinc finger protein 341)
- ZNF397 (zinc finger protein 397)
- ZNF469 (zinc finger protein 469)
- ZNF483 (zinc finger protein 483)
- ZNF775 (zinc finger protein 775)
- ZSCAN26 (zinc finger and SCAN domain containing 26)

Down-regulated or lower (145):
ABCB4, ABHD17B, ABHD4, ADAM22, AEBP2, ALDOA, ALKBH5, ANKRD16, APOBEC3F, ARFGEF3, ARG2, BAG3, BLOC1S3, BMP4, BTBD3, CAMK1, CARD19, CCDC158, CCDC9B, CCN2, CDKN1A, CDKN1B, CELSR3, CENPP, CEP104,
CGNL1, CHCHD4, CHST7, CLK1, CLK4, CNTNAP1, COA6, COX11, CRELD1, CST6, CTSV, DDIT4, DDX3Y, DNAJC30, DOLK, DYNLT3, EIF5A2, ELMO1, EPDR1, FAM110C, FAM89A, FBXL3, FEZ2, FIG4, FOXC1,
FUBP1, GEMIN8, GLI2, GON7, GPD1, GUCD1, HIF1A, HIVEP2, HSPA14, IAH1, IFI30, INPP5E, ITGA7, JAG2, KDELR2, KLHL25, KPNA5, LYSMD1, MARCHF7, MBOAT2, MMP14, MR1, MRPL42, MT1F, MYH2,
MYH7B, NACC2, NDFIP1, NDUFS6, NEDD4, NTSR1, PDLIM3, PITPNM1, PML, POP5, PPFIA3, PRMT2, PTGES, RAMAC, RCHY1, RDH10, RHBDF1, RNF13, ROBO3, RPP14, RUFY3, S100A3, SARDH, SBSN, SCAP,
SEZ6L2, SHC4, SLC16A6, SLC25A46, SLC35B1, SLC41A1, SLC43A2, SLC49A4, SVBP, SVIP, SYNE1, TACSTD2, TFPI, TGDS, TMEM59, TMEM67, TMEM98, TNK2, TNNC2, TRIP11, TRO, TSC22D1, TSKU, TSPAN14, TTC9C,
TTLL7, TYSND1, UNKL, UQCRB, WDFY2, WTAP, ZC3H6, ZDHHC3, ZGRF1, ZNF263, ZNF302, ZNF430, ZNF594, ZNF600, ZNF777, ZNF805, ZNRF1, ZSCAN5A, ZXDC, ZYX

Gene list: BRL 54443
